# S100A13

Organism: Homo sapiens
Source: Harmonizome dataset CM4AI KOLF21J CRISPRi Gene Perturbation Atlas
Set type: gene perturbation
Association: gene-gene perturbation associations by differential expression of gene A following perturbation of gene B
Measurement: gene expression by RNA-seq

S100 calcium binding protein A13. The protein encoded by this gene is a member of the S100 family of proteins containing 2 EF-hand calcium-binding motifs. S100 proteins are localized in the cytoplasm and/or nucleus of a wide range of cells, and involved in the regulation of a number of cellular processes such as cell cycle progression and differentiation. S100 genes include at least 13 members which are located as a cluster on chromosome 1q21. This protein is widely expressed in various types of tissues with a high expression level in thyroid gland. In smooth muscle cells, this protein co-expresses with other family members in the nucleus and in stress fibers, suggesting diverse functions in signal transduction. Multiple alternatively spliced transcript variants encoding the same protein have been found for this gene. [provided by RefSeq, Jul 2008] (NCBI Entrez Gene Database, 6284)

Increased expression (245):
ZNF492, SEPTIN14, APOBEC3G, PLAC1, UNC13C, PNLIPRP1, CXCL13, RHCE, WDR87, OR2T8, NXPH3, CYP2W1, PCDHA13, PAQR6, MLANA, KLHDC1, C20orf204, SLA2, AXDND1, SPMIP3, ALKAL1, STRIT1, ARSH, ZC2HC1B, MEIS1,
SCRG1, LBHD1, MAP3K7CL, KLHL34, L3HYPDH, FGD2, P2RY8, COL19A1, PIGB, TPBGL, IL4I1, CD6, MMS22L, SYCP2, CLEC16A, FPR3, IL11RA, COLEC10, GMNC, ROPN1L, TSHZ1, MRC1, GALR3, AIRE, RNF39,
TMEM132C, PPP2R3B, OR2AJ1, OR2AG1, PRELP, GLYAT, HORMAD1, OR10A6, PAX6, OPRL1, FAM221B, EMC1, SPMIP9, H3-5, PHF24, CES4A, GIPC3, GBP3, ZNF726, ST6GALNAC2, RHCG, RD3, FYB1, ACOD1, RTL9,
ETDC, DEFB109B, LOC124904542, LOC124903372, DNAAF6, NFILZ, RTL5, OR9H1, KASH5, SMLR1, SLC2A7, DYNAP, ARMC12, C6orf118, TLR4, CCDC92, GOLGA7B, CXCL16, DMP1, NKX2-6, POU2F3, MS4A3, NDP, RSPH4A, IQCF3,
IFIT1B, SAG, DOK7, RASD2, TSPAN1, OR51M1, DYNLRB2, SLC35D3, ADAM8, ZNF365, MPC1L, CYP26B1, TBPL2, PDZRN4, ANKRD62, PRSS51, CARD9, SLC7A4, SFRP5, FBXL20, GH2, SIRPG, UTS2R, RBM24, AMN,
GDPD3, PPP1R14C, CCDC154, SPANXC, SERINC4, CD52, SLCO2A1, GSTT2B, SYNE3, CPA2, GPR12, COX6A2, CGB5, FCHO2, LMOD2, LCNL1, DNAH10, ZSCAN4, GNA15, FNDC8, KCNJ15, RHAG, HTR4, MYADML2, BOD1L2,
IRX1, APOA1, STRC, CD38, WFDC13, ANXA2R, SNAI2, SRD5A2, HRG, LRRC24, LRRC26, PRSS21, UPK1A, FGF9, ITGA8, C5orf46, ZPBP, CYP3A43, CASQ2, GPRC6A, KCNA2, SLC25A34, CD28, GPR68, KLHDC8A,
IFNK, PCSK1, WNT8B, CEACAM21, SCHIP1, IL33, TGM4, PLA2G5, LMX1B, MAGEC3, RPL23, DGKD, SLC5A3, GDF11, ARL4C, ELMOD1, HEXA, AKAP12, EDC3, TNN, ATPAF2, NFIB, FAM78A, PHF20, ANKRD40,
RHBDL1, MUC1, TMEM240, GNGT2, ACOX2, INSYN2B, ARHGEF5, LIAS, ERN1, ATXN1, SOX13, SLC5A4, CDK2AP1, CAMSAP2, ABCA1, GAK, ZNF532, KEAP1, DDX19A, ZNF888, FRMPD4, WDR88, PFKM, AR, TMEM161A,
CASD1, CCR5AS, SPICP3, GLUD1, NKX1-2, AGAP4, GMPR2, MAGI1, ENOX2, ARPC5L, HACD2, ARL8B, FAM133B, LYSMD4, STK11IP, MAF, ERO1B, TMTC3, TPRG1, FANCL

Decreased expression (128):
- CPNE4 (copine 4)
- SBK2 (SH3 domain binding kinase family member 2)
- C1QL1 (complement C1q like 1)
- S100A13 (S100 calcium binding protein A13)
- PPEF1 (protein phosphatase with EF-hand domain 1)
- ZBBX (zinc finger B-box domain containing)
- JAG2 (jagged canonical Notch ligand 2)
- EEF1AKMT1 (EEF1A lysine methyltransferase 1)
- PLCZ1 (phospholipase C zeta 1)
- CBFA2T3 (CBFA2/RUNX1 partner transcriptional co-repressor 3)
- TIMM13 (translocase of inner mitochondrial membrane 13)
- SLC25A48 (solute carrier family 25 member 48)
- UQCRHL (ubiquinol-cytochrome c reductase hinge protein like)
- SLC26A11 (solute carrier family 26 member 11)
- ZNF783 (zinc finger protein 783)
- HSD17B11 (hydroxysteroid 17-beta dehydrogenase 11)
- ARHGAP27 (Rho GTPase activating protein 27)
- CTPS1 (CTP synthase 1)
- EXTL2 (exostosin like glycosyltransferase 2)
- CERT1 (ceramide transporter 1)
- ORC1 (origin recognition complex subunit 1)
- ZNF431 (zinc finger protein 431)
- TIMM21 (translocase of inner mitochondrial membrane 21)
- KIF17 (kinesin family member 17)
- ZBTB16 (zinc finger and BTB domain containing 16)
- TRPA1 (transient receptor potential cation channel subfamily A member 1)
- DPEP1 (dipeptidase 1)
- PIRT (phosphoinositide interacting regulator of transient receptor potential channels)
- TGM2 (transglutaminase 2)
- A1CF (APOBEC1 complementation factor)
- GRM1 (glutamate metabotropic receptor 1)
- FAM161B (FAM161 centrosomal protein B)
- BARX1 (BARX homeobox 1)
- PLCXD2 (phosphatidylinositol specific phospholipase C X domain containing 2)
- CYP26A1 (cytochrome P450 family 26 subfamily A member 1)
- KCND3 (potassium voltage-gated channel subfamily D member 3)
- TMEM82 (transmembrane protein 82)
- S1PR1 (sphingosine-1-phosphate receptor 1)
- EDAR (ectodysplasin A receptor)
- FAM131B (family with sequence similarity 131 member B)
- ZNF582 (zinc finger protein 582)
- RAD51AP2 (RAD51 associated protein 2)
- SERF2 (small EDRK-rich factor 2)
- GBX1 (gastrulation brain homeobox 1)
- GRK7 (G protein-coupled receptor kinase 7)
- KLF5 (KLF transcription factor 5)
- SFRP4 (secreted frizzled related protein 4)
- IRF2-DT (IRF2 divergent transcript)
- DRD4 (dopamine receptor D4)
- CBX8 (chromobox 8)
- SAMHD1 (SAM and HD domain containing deoxynucleoside triphosphate triphosphohydrolase 1)
- TEX19 (testis expressed 19)
- AMH (anti-Mullerian hormone)
- ZNF830 (zinc finger protein 830)
- KLRD1 (killer cell lectin like receptor D1)
- RNMT (RNA guanine-7 methyltransferase)
- SESN2 (sestrin 2)
- HPRT1 (hypoxanthine phosphoribosyltransferase 1)
- CAMK2N2 (calcium/calmodulin dependent protein kinase II inhibitor 2)
- DYNLT2 (dynein light chain Tctex-type 2)
- RNF11 (ring finger protein 11)
- ANKFN1 (ankyrin repeat and fibronectin type III domain containing 1)
- ENPEP (glutamyl aminopeptidase)
- PREX2 (phosphatidylinositol-3,4,5-trisphosphate dependent Rac exchange factor 2)
- REEP4 (receptor accessory protein 4)
- ACTRT3 (actin related protein T3)
- EIF2A (eukaryotic translation initiation factor 2A)
- AFTPH (aftiphilin)
- MYO5B (myosin VB)
- FAM168B (family with sequence similarity 168 member B)
- RPS27L (ribosomal protein S27 like)
- RTF2 (replication termination factor 2)
- HEATR1 (HEAT repeat containing 1)
- ZNF878 (zinc finger protein 878)
- UFL1 (UFM1 specific ligase 1)
- ZNF644 (zinc finger protein 644)
- EPG5 (ectopic P-granules 5 autophagy tethering factor)
- PRKDC (protein kinase, DNA-activated, catalytic subunit)
- IFNGR1 (interferon gamma receptor 1)
- RETSAT (retinol saturase)
- GJC1 (gap junction protein gamma 1)
- ZDHHC23 (zDHHC palmitoyltransferase 23)
- ZMYM4 (zinc finger MYM-type containing 4)
- RTTN (rotatin)
- SH3BP4 (SH3 domain binding protein 4)
- CAPN6 (calpain 6)
- SOX6 (SRY-box transcription factor 6)
- ZNF311 (zinc finger protein 311)
- C19orf53 (chromosome 19 open reading frame 53)
- ATP5F1C (ATP synthase F1 subunit gamma)
- YIPF1 (Yip1 domain family member 1)
- IGSF5 (immunoglobulin superfamily member 5)
- SEMA6C (semaphorin 6C)
- KXD1 (KxDL motif containing 1)
- TTK (TTK protein kinase)
- TRAPPC14 (trafficking protein particle complex subunit 14)
- FN3KRP (fructosamine 3 kinase related protein)
- TCP11L1 (t-complex 11 like 1)
- SNAPC2 (small nuclear RNA activating complex polypeptide 2)
- EPB41L4A (erythrocyte membrane protein band 4.1 like 4A)
- RNF10 (ring finger protein 10)
- RNF208 (ring finger protein 208)
- SEC13 (SEC13 homolog, nuclear pore and COPII component)
- PSMB9 (proteasome 20S subunit beta 9)
- KDM6B (lysine demethylase 6B)
- POLB (DNA polymerase beta)
- GPR161 (G protein-coupled receptor 161)
- INTS10 (integrator complex subunit 10)
- FUCA1 (alpha-L-fucosidase 1)
- CLSTN2 (calsyntenin 2)
- ZBED5 (zinc finger BED-type containing 5)
- TPCN1 (two pore segment channel 1)
- ATP1A2 (ATPase Na+/K+ transporting subunit alpha 2)
- DHRS7 (dehydrogenase/reductase 7)
- PPP2R5D (protein phosphatase 2 regulatory subunit B'delta)
- NAA80 (N-alpha-acetyltransferase 80, NatH catalytic subunit)
- CLIC6 (CLIC family member 6)
- SAP130 (Sin3A associated protein 130)
- SUSD6 (sushi domain containing 6)
- TNKS (tankyrase)
- DERL3 (derlin 3)
- SDF2L1 (stromal cell derived factor 2 like 1)
- ANKRD33B (ankyrin repeat domain 33B)
- DPH7 (diphthamide biosynthesis 7)
- AMER1 (APC membrane recruitment protein 1)
- ACAP3 (ArfGAP with coiled-coil, ankyrin repeat and PH domains 3)
- HILPDA (hypoxia inducible lipid droplet associated)
- RND1 (Rho family GTPase 1)
